Set: LJP006 MCF10A 3H-CGP-60474-0.12
Species: Homo sapiens
Database: Enrichr library LINCS L1000 Chem Pert
Set type: genes differentially expressed after treatment with a drug or compound
Resource: https://clue.io/

Up-regulated or higher (63):
CARMIL1, TUBA1A, ADGRF5, PEG3, ISG15, FKBP1B, DUSP22, TNNT1, MFAP5, TUBB6, ABHD2, PIR, CHGB, SMC1A, VCAN, CYP1B1, ME1, PYCARD, CILP, ARL6IP5, PCSK6, C3, COMP, RPS4Y1, AGR2,
ARPC1B, LRRC15, ITM2A, COX7A1, TUSC3, SELENOP, THBS2, QPCT, ALDH5A1, STEAP1, MAN2B1, DLK1, FBN1, ALDH1A2, EEF1A2, FABP4, HOXC6, PODXL, TNNC1, SPINT2, KRT18, SEL1L3, POSTN, CDH1, ALCAM,
DHCR24, TMSB15A, EDEM1, ADA2, TNS1, SDC2, ACP6, ISYNA1, CYFIP2, CD59, SLC39A6, MLF1, TCF4

Down-regulated or lower (151):
ABL1 ADM AKAP1 AREG ARID4B ATF3 ATXN7 AVPI1 BAG5 BCL3 BMP2 CAMK2N1 CCNE2 CD24 CDC25A CDC25B CDCA4 CDK5R1 CDKN1B CDKN2AIP CEBPB CEBPD CHIC2 CITED2 CX3CL1
CXCL8 DDIT4 DKK1 DNAJB1 DUSP4 DUSP5 DUSP6 EGFR EGR1 EIF4A1 EIF5 EPHA2 ETS2 FEZ1 FOSL1 FOXO3 GADD45A GDF15 GEM GNLY HES1 HILPDA HNRNPDL HOXA1 HOXA5
HSPA6 ID1 IER2 IER3 IER5 IRF1 ISG20L2 JADE2 JCHAIN JMJD6 JUNB JUND KLF4 KRT14 LDLR MAFF MAT2A MCL1 MED17 MT1E MT1G MT1H MT1HL1 MT1X MT2A
MYBL1 MYC NEDD9 NET1 NFIL3 NFKBIA NR4A2 NR4A3 NRIP1 NXT1 PDE4B PDZK1IP1 PEG10 PER1 PHLDA1 PITX1 PLK2 PLPP3 PMAIP1 POLR1C PPIF PPP1R10 PTGER4 RBM15 RBM7
RGS1 RGS2 RHOB RND3 RPL10 RPL37A RPP38 RRS1 S100A8 SAP30 SATB2 SDC4 SERPINB2 SERPINE1 SERTAD3 SESN1 SFRP1 SGK1 SIK1 SLC30A1 SLC35D1 SLC38A2 SMAD3 SOCS1 SOX9
SPRY2 SUV39H1 TBP TBX3 TF TFPI2 TGIF1 TIPARP TOB2 TP53BP2 TSC22D2 TSC22D3 TSKU USP1 USP6NL VEGFA WAC WEE1 WSB1 YTHDF1 ZBTB20 ZC3H12A ZFP36 ZFP36L1 ZFP36L2
ZHX2
